# CPC014 A375 6H-s1170-10.0

Organism: Homo sapiens
Source: Enrichr library LINCS L1000 Chem Pert
Set type: genes differentially expressed after treatment with a drug or compound
Resource: https://clue.io/

Up-regulated or higher (30):
HSPA8, ACO2, GNAI3, BCLAF1, B9D2, PTK2B, GFAP, TMEM230, PSMC3IP, ABHD5, OPRM1, DDX27, ALDH3B1, DNAH3, ACSL5, NFIB, ATAD2, AGL, SLC26A1, CDK16, SOX4, CGA, FN1, GORASP2, NPHS1,
ERAP1, ARMCX6, ZNF329, EPAS1, ERG28

Down-regulated or lower (38):
ABCF2, ARHGAP26, ARL4C, ASRGL1, BEX4, BTD, CA12, CALU, CD320, CEP68, CEP72, CHD7, CILP, CNOT6, CTNNA1, CUL4B, DHX29, DTX2, EHD1, FKBP14, FPGS, GDI2, H2BC8, HBB, IFNW1,
IL16, LHCGR, MAN2B1, MLEC, MTCL1, MTHFD2, MYCBP2, NPAS2, POLB, PPP2R5D, RBKS, REEP4, TALDO1
